Set: CPC005 A549 24H-sb 258585 hydrochloride-10.0
Species: Homo sapiens
Database: Enrichr library LINCS L1000 Chem Pert
Set type: genes differentially expressed after treatment with a drug or compound
Resource: https://clue.io/

Up-regulated or higher (77):
CPOX, GOLGA1, TXNRD1, CTNNAL1, DECR2, ZBTB24, PDK3, DNMT1, COPZ1, DICER1, ZKSCAN4, CLOCK, ISL1, TPSB2, ANK1, TAPBPL, KCNK15, WWOX, CHRM3, KDM4A, SASH3, ITGB1BP1, CAST, NCR3, LGALS8,
IER3, CLDN18, MVB12B, EPHX2, TM6SF1, TOMM34, HAVCR1, GFUS, DBI, SEC63, ABCB6, PCBD1, KAZN, SNX11, NUDT9, AKAP13, MPP3, PRPF18, COL19A1, KIAA0319L, GULP1, RPAIN, CBX3, RNF167, NT5C,
IGFALS, CDK8, HUNK, KCND3, COPS8, EXOSC4, TJAP1, ABHD6, ECPAS, ATP6V0A1, CBLL1, PTPRF, PRPSAP2, IMPG1, MAGI1, MYCBP2, CCKBR, IGHMBP2, ACD, ADAM17, ZNF493, NTRK2, CEP76, TAOK1, ARSD,
CCND2, DDB1

Down-regulated or lower (54):
CLN5 CALM1 ZNF91 EVA1B NOP14-AS1 CPNE6 BCAT1 PLSCR1 CLEC4M BCR FDPS HLF FGFR2 EN1 CRLF2 NMT1 CCHCR1 ALX3 QTGAL WIPI1 ARHGAP35 CAPRIN2 ACKR4 CD7 HLTF
AFF1 FADS3 ZNF821 ZNF862 CEP83 NTRK2 REX1BD RETREG2 ATXN10 PUM2 ARHGAP25 BCLAF1 HNRNPL RALGDS ADCY2 CASKIN2 PRB1 CLDN7 ARID1A GAR1 GLUD2 HEBP1 ZNF83 GOLGB1 ESS2
ATF4 OPLAH HGF DYNLL1
